# Pten KD mouse GSE47150 sample 954

Organism: Mus musculus
Source: Enrichr library Gene Perturbations from GEO
Set type: genes differentially expressed after knockdown, knockout, mutation or overexpression of the named gene
Resource: http://www.ncbi.nlm.nih.gov/geo/

Up-regulated or higher (284):
1110038B12Rik, 2410006H16Rik, 6820431F20Rik, Abhd4, Actg1, Akap12, Ap3s1, Apc, Aprt, Arf4, Arl6ip5, Arpc2, Asns, Atp1b3, Atp5f1b, Atp6ap2, B130021B11Rik, Bcap29, Bcas1, Bex1, Bloc1s2, Bsg, C1qbp, Cacybp, Cbfb,
Ccng1, Ccni, Cd200, Cd68, Cd81, Cd9, Cdkn1a, Cdkn1c, Cdo1, Cfl2, Chchd10, Chgb, Chmp5, Cnbp, Cnih1, Cnn3, Cnrip1, Cntn1, Cpe, Csde1, Cstb, Ctsb, Ctsd, Cxcl1, Cyb5r1,
Dazap2, Dcxr, Ddit4, Ddn, Ddx25, Dpysl3, Dstn, Dynll2, Dynlt3, Eef1a1, Eif1, Eif2s3x, Eif3e, Eif3f, Eif4a1, Emc2, Ephx1, Esd, Flot2, Fnbp1l, Fnta, Fos, Fth1, Ftl1, Fus,
Rufy3, Fyn, Gars1, Gas5, Gdf15, Gdi2, Gltp, Gm10268, Gm10269, Gm10335, Gm12191, Gm13363, Gm14419, GM19420, Gm2897, Gm3150, Gm3373, GM3601, Gm4076, Gm5805, Gnai2, Gnai3, Gng10, Gng4, Gng5,
Golga7, Gpr17, Gsta4, Gsto1, H19, Hax1, Hmga1b, Hmgcs1, Hmox1, Hnrnpc, Hpcal4, Hsd17b12, Hspa8, Idh1, Igfbp2, Itm2c, Kif5c, Klhl13, Laptm4a, Laptm4b, Lhfpl3, LOC100044627, LOC100503721, LOC630855, Lonrf1,
Lrrc59, Ly6h, Malat1, Morf4l2, Mpzl1, Mtpn, Naca, Nap1l5, Ndfip1, Nefl, Nfkbia, Nnat, Noazfp, Nop10, Npc2, Cnp, Nrep, Nsg1, Nudcd2, Nupr1, Oaz1, Oaz1-ps, Pabpc1, Pcnp, Pcyox1,
Pde2a, Pdpn, Pgk1, Phlda3, Pik3r1, Pmaip1, Ppdpf, Ppp1ca, Prdx3, Mbp, Prkab2, Prmt1, Psat1, Psma3, Psmd14, Ptma, Ptp4a1, Rab33a, Rab6b, Rabggtb, Rack1, Rap1b, Rnf7, Rpl10a, Rpl13,
Rpl13a, Rpl17, Rpl17-ps10, Rpl18, Rpl18a, Rpl22, Rpl23, Rpl23a, Rpl24, Rpl26, Rpl27a, Rpl28, Rpl3, Rpl31-ps17, Rpl32, Rpl35, Rpl37rt, Rpl39, Rpl4, Rpl5, Rpl6, Rpl7, Rpl7a, Rpl9, Rplp0,
Rpn1, Rps11, Rps12, Rps14, Rps16-ps2, Rps17, Rps19, Rps23, Rps24, Rps27a, Rps27l, Rps27rt, Rps3a1, Rps5, Rps6-ps4, Rps7, Rps8, Rras, Rrs1, Rsph3b, S100a10, S100a16, Saraf, Sars1, Sbk1,
Scarb2, Scd2, Sdc3, Sdhb, Selenof, Serp1, Serpine2, Sh3gl3, Shisa5, Sirt2, Slc39a7, Slc3a2, Slc7a1, Slc7a3, Slc7a5, Snhg12, Snhg6, Snhg8, Sox11, Sox4, Sqstm1, Ssr3, Stard3nl, Stmn4, Stox2, Stx7,
Sulf2, Taldo1, Tbca, Tes, Tgfb1i1, Tkt, Tma7, Tmem176b, Tmsb10, Tmx2, Tnfrsf1a, Tomm20, Tpt1, Trim2, Trp53inp1, Tspan17, Ttll1, Txnip, Ubb-ps, Ubc, Ube2s, Ubqln1, Ubxn4, Uqcrb, Vcp,
Vgf, Vim, Ybx1, Ybx3, Ykt6, Ypel5, Ywhaq, Zfp46

Down-regulated or lower (316):
2310022B05Rik, 2900054C01Rik, A830039N20Rik, Acat3, Ackr1, Acot7, Actr3b, Acvr2a, Adgrb3, Aldoc, Amph, Anapc5, Anp32a, Ap2m1, Ap2s1, Appl2, Arf1, Arhgap44, Arhgdia, Arhgdig, Arln, Armcx3, Arxes1, Astn1, Atp1b1,
Atp5f1a, Atp5f1d, Atp5mc3, Atp5mf, Atp5pd, Atp6v0b, Atp6v0c, Atp6v0d1, Atp6v1a, Atp6v1c1, Atp6v1d, Atp6v1f, Basp1, BC010981, BC030308, Bex2, Bex3, Bhlhe22, Bnip3, C1ql3, Cacna2d3, Cadm1, Calb1, Calb2, Calm1,
Calm2, Caln1, Calr, Caly, Camk2b, Camk2n1, Camk2n2, Camkv, Cbx6, Ccnd2, Cd24a, Cd47, Cdh2, Celf5, Chchd2, Ckb, Cnih2, Cox4i1, Cox5b, Cox6a1, Cox6c, Cox7a2, Cox8a, Cracdl, Crip2,
Crym, Csnk2b, Cst3, Ctnnd2, Ctxn1, Cyria, Dbi, Dctn3, Dek, Dmxl2, Dner, Dnm1, Dpysl2, Dync1i1, Dynll1, Eef1a2, Efnb3, Eif4a2, Eif5a, Elmod1, Elob, Epha5, Erdr1x, Fabp7, Fam107a,
Fam131a, Fbxo25, Fbxw7, Fdps, Fgf13, Fxyd6, Gabarapl1, Gabarapl2, Gabra1, Gabrb3, Gap43, Gapdh, Gde1, Glul, Gm10221, Gm16374, Gm6788, Gm9790, Gnai1, Gnb2, Gng3, Gpd1l, Gpm6a, Gpr162, Grcc10,
Gria2, Grm5, Grm7, Gucy1b1, H2ac23, H2ax, H2az1, H3f3b, Hars1, Higd1a, Hmgb1, Hmgn2-ps1, Hnrnpa0, Hnrnpd, Hopx, Hprt1, Hsbp1, Htra1, Id2, Id4, Igip, Ildr2, Jph4, Kctd12, Kifap3,
Klc1, Klf9, Klhdc2, Lhx2, Lmo4, LOC100504949, Lsm14b, Lxn, Mapk1, Mapt, Mdh2, Mdk, Mef2c, Mfge8, Mlf2, Mllt11, Mmd2, Mob4, Mrpl20, Mt3, Mtmr6, Myh10, Nap1l4, Nbea, Ncdn,
Nckap1, Ndrg2, Ndrg3, Ndrg4, Ndufb11, Ndufb9, Ndufs1, Necab1, Negr1, Ngef, Nme1, Nptn, Nr2f1, Nrgn, Nrsn1, Nwd2, Oip5os1, Oxct1, Pcdh19, Pcdh8, Pcna, Pcp4, Pcsk1n, Pdxp, Pfkm,
Pfn1, Pgam1, Pgbd5, Pgm2l1, Pgp, Phlpp1, Phyhipl, Pin1, Pla2g7, Plpp3, Plppr4, Ccn3, Pnma8b, Ppm1e, Ppp1r3c, Ppp2r1a, Ppp3ca, Prdm8, Prickle2, Prkar1b, Prkcb, Prnp, Pten, Rab3a, Rab6a,
Ranbp1, Rapgef2, Rbfox1, Rbfox3, Rbm3, Rexo2, Rfx3, Rgs4, Cck, Rnf145, Rnf217, Rpl22l1, Rpl41, Rplp2, Rpsa, Rtn1, Rtn3, Scg2, Scg3, Selenop, Septin5, Serinc1, Serpini1, Slc16a2, Slc1a2,
Slc1a3, Slc22a17, Gda, Slc25a3, Slc2a13, Slc9a6, Slco1c1, Smarcd3, Smim13, Snap25, Snca, Snx16, Acat2, Sparcl1, Sphkap, Sptan1, Sqle, Stard4, Stau2, Stmn1, Stmn3, Stum, Sub1, Sybu, Syn1,
Synpr, Syp, Syt1, Taf9-ps, Tafa2, Thrsp, Thy1, Timm8b, Tmbim6, Tmem181b-ps, Tpi1, Tppp, Trappc2, Tsc22d1, Tspan7, Tspyl4, Ttc9b, Tuba1a, Tuba1b, Tuba4a, Tubb2a, Tubb2a-ps2, Tubb3, Tubb4a, Tubb5,
Tusc3, Ube2d2a, Ube2e3, Uba52, Uchl1, Uqcr11, Uqcrc1, Uqcrfs1, Vamp2, Vsnl1, Vstm2l, Wasf1, Wfs1, Ywhab, Zbtb18, Zc3h15

Study: GSE47150
